Silenced gene: TSC22D1
Species: Homo sapiens
Database: CM4AI KOLF21J CRISPRi Gene Perturbation Atlas, Harmonizome

Up-regulated genes (236):
ZPLD1, EBF2, APCDD1L, PNMA8B, NRIP2, PLB1, CIROP, RHOJ, INTS7, LDHD, OR51B2, AVP, LOC124906892, F2, FIMP1, MYMK, SYTL4, NMUR2, ABCB6, P2RX6, NXPH3, LRIG2, TM7SF2, BTK, PTPRH,
MROH5, FBXO40, HKDC1, BTC, RNLS, DRD3, FGF17, SIGLEC15, USP39, CNOT11, TAS2R43, DNAI2, ANKRD2, KLF4, GHSR, RGS4, SYT5, CNTNAP4, ZNF595, CYP2A13, SLX1B, GBP3, LTA4H, PRG4, OR52E5,
UBA7, SH3TC2, KLHL6, FAM216B, GH2, EML3, SYTL1, SMIM17, FAM209A, C9orf78, TTR, ANPEP, ASB17, SNTG2, LRRN4, C1orf141, CCN3, DSG3, CDH4, SSUH2, RASSF1, BEST1, TNFRSF19, GMNC, CD59,
NDRG1, GLRX2, SASH3, SLC22A25, TDRD10, TNFAIP3, STAB1, PSORS1C1, CFAP141, ABCA10, PECAM1, HUS1B, ACTA2, RAB9A, GPRIN1, MUCL3, LRRC8A, BRICD5, LRRC10B, RNF113B, COL6A5, SPHKAP, FIBIN, SKOR1, UBE2U,
MRC1, MB, NTRK1, THEMIS, TMTC2, KLRF1, MUSK, ADAMTS8, ARL13A, AURKAIP1, TEX26, TBX10, DEUP1, BRD3, SPAM1, SKIC2, NXPH4, GSTP1, INHA, KLK15, LVRN, EDN3, NFAM1, C3AR1, KRT10,
ISLR2, TSPAN8, MUC3A, TCAF2, RSPH10B, SERPINB8, CYBA, MS4A6E, HELZ2, NHLH1, ADCY4, ROPN1B, SYNE2, SMIM45, GAD1, EBI3, ALDH3B1, ERICH4, GRM3, COXFA4, DNASE1L1, PADI1, VSX2, BROX, ZCCHC9,
IL33, SMIM41, WFDC10A, KRABD3, GCHFR, CAPSL, PITX1, C1orf232, SIDT1, RGS8, MOGAT3, TUBB8, DRC3, NOTUM, DMRT1, WDTC1, C1QL2, HTR6, EBF3, SMIM22, TOB2, MMP8, RNF112, HOPX, PDZD9,
RPS19BP1, COMP, DNAAF1, GNA11, LHB, ERFE, OLAH, HAPSTR2, AQP1, FOXA3, ZNF136, ZNF831, TMPPE, SPINK14, PAX6, B3GNT8, DNAJC6, GNAT3, TTC29, WNT2, HPR, GPR26, RNF185, PPP4R1, EOMES,
OCSTAMP, CDO1, SFTA2, IL7R, VCX3B, TEKT2, ZC2HC1B, GJA5, DNM2, CDK5, NMBR, CFAP184, CNTF, RGPD4, DRC5, ATP1A4, SULT1A1, DOK2, CD8A, GRIN3B, TMEM204, CFI, ASIC5, BTN3A3, TONSL,
NLRP7, NXPH2, SH2D7, NT5DC4, STX12, CLEC6A, KLRK1, ALX4, OGFR, PRDM16, CNDP1
